Organism: Homo sapiens
Source: Harmonizome dataset DeepCoverMOA Drug Mechanisms of Action
Set type: drug perturbation
Association: gene-small molecule associations by differential expression of gene following small molecule perturbation
Measurement: protein expression by mass spectrometry

High expression (98):
- RGN (regucalcin)
- PCLO (piccolo presynaptic cytomatrix protein)
- DIPK1B (divergent protein kinase domain 1B)
- ENO1 (enolase 1)
- TTLL4 (tubulin tyrosine ligase like 4)
- SAXO6 (stabilizer of axonemal microtubules 6)
- PTBP1 (polypyrimidine tract binding protein 1)
- RPL3L (ribosomal protein L3 like)
- GVINP1 (GTPase, very large interferon inducible pseudogene 1)
- SP100 (SP100 nuclear body protein)
- RPS20 (ribosomal protein S20)
- H1-5 (H1.5 linker histone, cluster member)
- PTMA (prothymosin alpha)
- TSPAN3 (tetraspanin 3)
- RWDD1 (RWD domain containing 1)
- PTMS (parathymosin)
- PAIP2 (poly(A) binding protein interacting protein 2)
- KCTD12 (potassium channel tetramerization domain containing 12)
- DNAH8 (dynein axonemal heavy chain 8)
- ILF2 (interleukin enhancer binding factor 2)
- RHOC (ras homolog family member C)
- ATP5F1E (ATP synthase F1 subunit epsilon)
- FOXD2 (forkhead box D2)
- DES (desmin)
- TFAP2C (transcription factor AP-2 gamma)
- CLNS1A (chloride nucleotide-sensitive channel 1A)
- RPL31 (ribosomal protein L31)
- KMT2B (lysine methyltransferase 2B)
- CNTNAP4 (contactin associated protein family member 4)
- TUBB (tubulin beta class I)
- MRAS (muscle RAS oncogene homolog)
- JPT1 (Jupiter microtubule associated homolog 1)
- H2BC18 (H2B clustered histone 18)
- EIF4A1 (eukaryotic translation initiation factor 4A1)
- KPTN (kaptin, actin binding protein)
- RPL12 (ribosomal protein L12)
- PCSK9 (proprotein convertase subtilisin/kexin type 9)
- CD63 (CD63 molecule)
- H1-2 (H1.2 linker histone, cluster member)
- H4C1 (H4 clustered histone 1)
- RCN2 (reticulocalbin 2)
- PCNA (proliferating cell nuclear antigen)
- MYL12B (myosin light chain 12B)
- EIF5A (eukaryotic translation initiation factor 5A)
- ZMYM5 (zinc finger MYM-type containing 5)
- RPL26 (ribosomal protein L26)
- RPS3A (ribosomal protein S3A)
- CBX3 (chromobox 3)
- H2AZ1 (H2A.Z variant histone 1)
- RPL7A (ribosomal protein L7a)
- CDC42 (cell division cycle 42)
- KDF1 (keratinocyte differentiation factor 1)
- MYH15 (myosin heavy chain 15)
- ANP32A (acidic nuclear phosphoprotein 32 family member A)
- TPM4 (tropomyosin 4)
- HSPA6 (heat shock protein family A (Hsp70) member 6)
- RPS17 (ribosomal protein S17)
- PLEK (pleckstrin)
- CCDC97 (coiled-coil domain containing 97)
- CNTN1 (contactin 1)
- RPS18 (ribosomal protein S18)
- LASP1 (LIM and SH3 protein 1)
- EPDR1 (ependymin related 1)
- UBE2R2 (ubiquitin conjugating enzyme E2 R2)
- NONO (non-POU domain containing octamer binding)
- NME2 (NME/NM23 nucleoside diphosphate kinase 2)
- SNRPD2 (small nuclear ribonucleoprotein D2 polypeptide)
- FAU (FAU ubiquitin like and ribosomal protein S30 fusion)
- YWHAH (tyrosine 3-monooxygenase/tryptophan 5-monooxygenase activation protein eta)
- TASP1 (taspase 1)
- COX4I1 (cytochrome c oxidase subunit 4I1)
- HMGB2 (high mobility group box 2)
- NEK4 (NIMA related kinase 4)
- HSPA8 (heat shock protein family A (Hsp70) member 8)
- TSR2 (TSR2 ribosome maturation factor)
- PCDH1 (protocadherin 1)
- MDH2 (malate dehydrogenase 2)
- RPL11 (ribosomal protein L11)
- CCDC85B (coiled-coil domain containing 85B)
- CALM2 (calmodulin 2)
- CFL1 (cofilin 1)
- QSER1 (glutamine and serine rich 1)
- RNF114 (ring finger protein 114)
- HNRNPH2 (heterogeneous nuclear ribonucleoprotein H2)
- RPL36AL (ribosomal protein L36a like)
- RMDN2 (regulator of microtubule dynamics 2)
- TANC2 (tetratricopeptide repeat, ankyrin repeat and coiled-coil containing 2)
- ETV5 (ETS variant transcription factor 5)
- BUD31 (BUD31 spliceosome associated protein)
- CYBA (cytochrome b-245 alpha chain)
- TRAF3 (TNF receptor associated factor 3)
- BDNF (brain derived neurotrophic factor)
- CRADD (CARD and death domain containing adaptor protein)
- KLHL26 (kelch like family member 26)
- H1-4 (H1.4 linker histone, cluster member)
- FZD3 (frizzled class receptor 3)
- RASSF3 (Ras association domain family member 3)
- HCFC2 (host cell factor C2)

Low expression (98):
USB1, TAF1L, SPTB, DGKE, ZNF587, CREG1, CUX2, NDFIP1, LGALSL, GRAMD2B, NAAA, STARD5, TMOD1, FBXO46, BMP8A, MROH6, TRHDE, C18orf32, PPP1R11, ZNF225, BAHCC1, MYBPC1, PRODH, IFITM3, CETN2,
IRAG1, TAF1D, FAM241B, EIF2B4, ABHD2, PIGL, ZSCAN5A, DRC4, ASAH1, JAK3, FTL, JRKL, HBA1, CBY1, ZNF444, MCOLN2, SUMO2, POLE4, ARSG, UBE2A, NOTCH3, NPEPL1, JUN, KICS2, OSGIN2,
TUSC2, BMPR1B, FBXO17, S100A10, TRMT2B, ADIPOR1, EGR1, COL14A1, STX1A, CCDC158, ADAT2, COQ2, NDRG2, BBS1, DDTL, TENT5A, LYST, TUBAL3, SLC38A12, ZC4H2, TMUB1, TNKS2, FBXW7, EPB41L1, HGH1,
COL6A3, VMA22, SERPINB8, ZBED8L, EVL, NECTIN2, XRCC5, RGS12, PPT1, ADGRG1, UBTD2, WDR25, VKORC1L1, CKM, RITA1, FRRS1, PLAUR, ATOX1, CES2, IL6ST, CALB2, CNTNAP1, MRPL53

Gene set: RN-1734
Link: https://pubchem.ncbi.nlm.nih.gov/compound/3601086
